CRCGN016_MCF10A.TP53.M_24H:I22
Homo sapiens, Harmonizome dataset Carcinogenome Chemical Perturbation Carcinogenicity Signatures

succinic anhydride 101.47 um perturbation at 24 h in MCF10A.TP53.M (Carcinogenome)

Set type: small molecule perturbation
Association: gene-small molecule perturbation associations by differential expression of gene following small molecule perturbation
Measurement: gene expression by L1000 assay

Increased expression (22):
- PNKP (polynucleotide kinase 3'-phosphatase)
- RELB (RELB proto-oncogene, NF-kB subunit)
- MAMLD1 (mastermind like domain containing 1)
- UBR7 (ubiquitin protein ligase E3 component n-recognin 7)
- ST6GALNAC2 (ST6 N-acetylgalactosaminide alpha-2,6-sialyltransferase 2)
- ERCC1 (ERCC excision repair 1, endonuclease non-catalytic subunit)
- CNRIP1 (cannabinoid receptor interacting protein 1)
- TIMM22 (translocase of inner mitochondrial membrane 22)
- NFKB1 (nuclear factor kappa B subunit 1)
- SATB1 (SATB homeobox 1)
- DPH2 (diphthamide biosynthesis 2)
- ZNF586 (zinc finger protein 586)
- SPIB (Spi-B transcription factor)
- ERCC2 (ERCC excision repair 2, TFIIH core complex helicase subunit)
- BAX (BCL2 associated X, apoptosis regulator)
- DNM2 (dynamin 2)
- DDX24 (DEAD-box helicase 24)
- TIAM1 (TIAM Rac1 associated GEF 1)
- YY1 (YY1 transcription factor)
- COMP (cartilage oligomeric matrix protein)
- FIBP (FGF1 intracellular binding protein)
- ZNF428 (zinc finger protein 428)

Decreased expression (33):
LDHD, PYGL, TSPAN4, NT5DC2, CTNND1, BET1, BCAP29, CHMP4B, HMG20B, PIH1D1, DUS4L, UPF3B, ZNF267, A2M, EMC2, TMEM51, CRYZL1, IFRD1, MFAP4, GDF15, CAPZA2, CRCT1, LILRA3, SLURP1, TMEM168,
GCC1, CXCL14, COTL1, GLT8D2, TBK1, LAMB1, HCAR3, PLTP
